BG-1025
Homo sapiens, Harmonizome dataset LINCS L1000 CMAP Chemical Perturbation Consensus Signatures

Set type: small molecule perturbation
Association: gene-small molecule associations by differential expression of gene following small molecule perturbation
Measurement: gene expression by L1000 assay

Increased expression (2):
NFKBIB, DCAF13

Decreased expression (3):
SUV39H1, QPRT, CASP10
